Organism: Homo sapiens
Source: Enrichr library LINCS L1000 Chem Pert
Set type: genes differentially expressed after treatment with a drug or compound
Resource: https://clue.io/

Up-regulated or higher (28):
WNT5A SFTPA2 PTN ERBIN VAT1 CYP1B1 AGTR1 GREM1 ISG15 TRIM22 CYP4B1 LIMCH1 TAC1 RND3 HSPB8 IFI44L LEPR TIPARP EREG SOX9 SRGN NQO1 ATP1A2 OAS1 TM4SF1
CYP1A1 GPM6A CCL2

Down-regulated or lower (25):
BAD, CA12, CD200, CKB, DLK1, DUSP5, EFHD1, ENPP2, GPX3, H4C3, HLA-DQA1, HPGD, MFAP5, PIP5K1B, PTGIS, RGS2, RPL31, SERPINF1, SFRP1, SORL1, SPINK2, SPRY1, TGFBR2, TIMP3, TNFRSF21

Set: LJP008 HCC515 24H-CTB-0.37
